Gene set: LXR-623
Species: Homo sapiens
Database: Enrichr library LINCS L1000 Chem Pert Consensus Sigs
Set type: genes differentially expressed after treatment with a drug or compound
Resource: https://maayanlab.cloud/sigcom-lincs/#/Download

Up-regulated or higher (249):
ABAT, ABLIM1, ACAA2, ACAT2, ACVR1, ADD3, ADI1, ADIRF, ADRB2, AGT, AK4, AKR1B10, AKR1C3, ALAD, ALDH1A2, ALDH8A1, ALDOB, ANXA5, AOC1, AQP1, ARHGEF3, ATP6V1D, ATP8B4, BBOX1, BCL6,
BMP4, CASP10, CAST, CCDC47, CCNG2, CD36, CD93, CDC42EP3, CDH1, CDH2, CEACAM1, CEACAM5, CETN2, CHI3L2, CHIC2, COG5, COG7, COMMD8, CRABP2, CRYBG1, CSTA, CTSC, CXCL14, CXCL2, CXCL3,
CYBRD1, CYP1B1, CYP51A1, DACH1, DLD, DLK1, DLST, DNAJC12, DPYSL3, DSC2, DTNA, DYNC1I2, ECM1, EIF1AX, EIF5A, ENO1, EPHB3, F12, F3, FABP1, FAIM2, FAM131A, FAM162A, FBP1, FGF13,
FN1, GALNT3, GALNT6, GATM, GINS2, GIPC2, GJA1, GLIPR1, GNAI1, GNAS, GOLM1, GOLPH3L, GOLT1B, GPM6B, GPX2, GRB7, GUCY1A1, HAT1, HIGD1A, HILPDA, HMGB3, HMGCS1, HMGCS2, HOPX, ID1,
IFI6, IGFBP5, IL17RB, IL1RN, IQCK, IQGAP2, IRF6, JPT1, KCNJ16, KLF4, KRAS, KRT14, KRT5, KRT6B, LAMTOR3, LGALS1, LIPG, LIPT1, LMO4, LY86, MAF, MAGT1, MANSC1, MAP3K5, MAP7,
MARCKS, MCL1, MED13L, MEIS1, MEX3D, MGP, MSMO1, MSRA, MT1E, MT1F, MT1G, MT1H, MT1HL1, MT1M, MT1X, MTMR11, MYRIP, NAMPT, NDFIP1, NEBL, NFATC4, NFIB, NOS3, NOTCH2, NR2F1,
NR2F2, NTRK2, NUDT4, NUP85, OLA1, OLFM4, OPTN, ORC4, OSBPL8, PAH, PBX3, PCK1, PCNA, PCP4, PDGFD, PDGFRA, PDIA3, PDZK1, PDZK1IP1, PEG3, PELI1, PELI2, PGAM1, PHLDA1, PIP,
PLA2G2A, PLSCR4, POLE3, PPP1R3C, PRKD3, PRPF4, PTPRD, PTX3, RAD23B, RAPGEF4, RASL11B, RBBP8, RBM34, RELB, RHOB, RNASE3, RPRD1A, SATB2, SCD, SCGB2A2, SCN3A, SCNN1A, SCRG1, SEMA5A, SERPINA1,
SERPINA3, SERPINB5, SERPINI1, SGK1, SH3BGR, SH3BGRL, SHC1, SIRPA, SIRT3, SLC17A3, SLC1A1, SLC39A8, SLC44A4, SNRPG, SOBP, SPAG16, SPARC, SPATS2L, SPINK1, SPINK2, SPOCK1, SPP1, SPRR1B, SPRR3, SWAP70,
TACSTD2, TBL1XR1, TCEAL9, TDO2, THBS1, TLR4, TM4SF1, TMEM165, TMT1A, TNFSF10, TRAPPC3, TRPS1, TSPAN1, TUBB2A, TUBB2B, TXNDC9, UCHL1, VAMP8, VCAN, VIM, VNN1, WASHC4, ZNF185, ZNF652

Down-regulated or lower (246):
NSUN5, MYH2, SERPINF1, MYBL1, KRT19, GZMB, ALDH1A3, ANKRD11, HLA-DRB1, MYL1, ADAMDEC1, FBLN1, P3H2, CXCL10, MET, TSPAN4, RYR1, KRT81, SLC16A6, IGBP1, PTCH1, BTBD3, LAPTM4B, MLPH, AKR1B1,
LCK, FYB1, CD69, CLEC2B, DHRS3, SERPING1, GDF15, ADA, RBM6, KLF13, FUT1, HLA-DPA1, PUF60, ACTA1, PPP1R1A, FMO3, RBPMS, RTN1, S100A8, FLG, TGFB3, CCND1, TTN, MYBPC2, CCL19,
STARD13, PRPF6, NFE2L3, LDOC1, DUSP2, SLAMF8, CXCL9, CCNB1IP1, NIT1, XAF1, DEPTOR, AXL, GTPBP8, TLR2, FOXD1, IDO1, RPS4Y1, IRS1, MAGEA6, DNAJB6, MPRIP, IFITM3, DDX3Y, NELL2, CD1E,
PDE4DIP, GNLY, SPON2, AP1S2, EIF3D, COQ8A, ITM2A, TAX1BP1, AMDHD2, LOX, PXN, TSC22D1, CAV1, PARP4, CD99, PLA1A, PTGES, ATP2A3, CST7, CD3D, LGALS3BP, ADGRE5, DAPK1, TENT4A, MYRF,
TSC2, GZMK, RAMP1, CD38, TXNIP, PRKCB, SCGB2A1, SLAMF7, DCLK1, LY6E, CD48, USP13, CCR7, ITK, ARID1A, PLXNB2, HEXA, AMIGO2, GZMH, CD3E, POPDC3, CD27, ABCG1, ADGRG2, MUC16,
IL7, HOXB7, TMPRSS3, NVL, HLA-DRA, NRXN3, LAMP3, MMP10, HLA-DPB1, RUNX3, PRF1, PRKCH, MFAP5, CUL1, OSBPL3, BAHCC1, RASGRP1, LGR5, KDM5D, BCL11B, FCMR, LPAR2, IKZF1, LBH, AKAP12,
CHAC1, MTRR, NFKBIE, VAMP1, GNA15, GZMA, LUC7L3, TNFRSF14, PAFAH1B1, ADH1B, IL7R, P2RY14, CD8A, SLC25A6, KMT2A, LEF1, HSPA8, TNNC1, MYL2, ENPP2, HIGD2A, PLXND1, CSF2RB, MAGEA3, ALDH3A1,
VAMP5, XCL1, AEBP1, NT5E, COL6A2, CRLF1, HMGB1, PSTPIP2, KMO, IL2RB, MX1, NID2, LRRC15, BCAR3, PLAC8, HLA-DQB1, ACAD8, SRC, VPS51, TGFBI, APOL3, STC2, DCT, SMYD2, MRPS2,
CHRDL1, APOBEC3G, CTSZ, NKG7, OXA1L, EIF1AY, MYH1, INA, SERPINB9, CCL5, IGLL1, CNPY3, CXCL11, APEX1, STAT4, MYC, TGFBR2, GNG11, CCL8, CD40, USP11, PRKCSH, AMOTL2, TNFSF4, CAPN3,
MYLK, MUC5B, HSPH1, NXN, EFEMP1, SEMA3B, KLHL41, PMP22, CLIC5, GLG1, ITPR3, ELANE, CD2, DBN1, CD200, DLC1, SLC7A5, OGT, PRPF8, SOX17, CCR5
